# Perturb_46_OE_ERG/MYC_SRP069177

Organism: Homo sapiens
Source: Harmonizome dataset PerturbAtlas Signatures of Differentially Expressed Genes for Gene Perturbations
Set type: gene perturbation
Association: gene-gene perturbation associations by differential expression of gene A following perturbation of gene B
Measurement: gene expression by RNA-seq

OE perturbation targeting ERG/MYC in 17 Day Differentiated iPrECs cell (Study accession: SRP069177) (PerturbAtlas)

Increased expression (70):
NECAB1, TSC22D3, ITFG2, EXOSC9, REP15, MRPS18C, RPS2, HLCS, PLEKHA4, ZBTB10, SLC6A2, NQO2, COL7A1, NT5DC4, CYP24A1, FAS, TMEM120B, CA11, SYNPO, KRT8, MATCAP2, ADAD2, CLCC1, TREH, NCAPD2,
ERI2, CSF1R, EYS, ENG, KMO, SLC7A5, AKAP12, DNAH11, NES, GLUL, DIPK1B, PMEPA1, IRF1, RPL12, ARF4, SKP1, CFAP70, DLG4, LCORL, CCDC66, ABHD14A, STRADA, EML2, TOP2A, BBS1,
RELL1, GPN3, TKFC, NUP153, FKRP, GRIP2, MAPK10, SARM1, CES4A, RWDD2A, CDC25B, ARHGAP33, SIX5, LRRC14, FANCD2OS, KHK, PTMS, TIMP3, ACOT2, TRIM59

Decreased expression (78):
- KRT14 (keratin 14)
- PSORS1C1 (psoriasis susceptibility 1 candidate 1)
- KRT16 (keratin 16)
- DMKN (dermokine)
- KRT6B (keratin 6B)
- B4GALNT3 (beta-1,4-N-acetyl-galactosaminyltransferase 3)
- CALML3 (calmodulin like 3)
- SERPINB5 (serpin family B member 5)
- NDRG1 (N-myc downstream regulated 1)
- ZC3H14 (zinc finger CCCH-type containing 14)
- SDC1 (syndecan 1)
- EVA1B (eva-1 homolog B)
- DSC2 (desmocollin 2)
- CYP1B1 (cytochrome P450 family 1 subfamily B member 1)
- MAPK15 (mitogen-activated protein kinase 15)
- PNKD (PNKD metallo-beta-lactamase domain containing)
- ANXA1 (annexin A1)
- DSG3 (desmoglein 3)
- CDKN2B (cyclin dependent kinase inhibitor 2B)
- SPSB3 (splA/ryanodine receptor domain and SOCS box containing 3)
- ADAMTS1 (ADAM metallopeptidase with thrombospondin type 1 motif 1)
- KRT6A (keratin 6A)
- TMBIM1 (transmembrane BAX inhibitor motif containing 1)
- CRABP2 (cellular retinoic acid binding protein 2)
- PKP1 (plakophilin 1)
- KRT10 (keratin 10)
- IDI1 (isopentenyl-diphosphate delta isomerase 1)
- TBC1D20 (TBC1 domain family member 20)
- GPNMB (glycoprotein nmb)
- SGSM2 (small G protein signaling modulator 2)
- SLCO4A1 (solute carrier organic anion transporter family member 4A1)
- HIF1A (hypoxia inducible factor 1 subunit alpha)
- PYGB (glycogen phosphorylase B)
- ZFP41 (ZFP41 zinc finger protein)
- TRAF3IP3 (TRAF3 interacting protein 3)
- FOSB (FosB proto-oncogene, AP-1 transcription factor subunit)
- DQX1 (DEAQ-box RNA dependent ATPase 1)
- TMEM41A (transmembrane protein 41A)
- HLA-F (major histocompatibility complex, class I, F)
- GPCPD1 (glycerophosphocholine phosphodiesterase 1)
- CTSV (cathepsin V)
- TACC2 (transforming acidic coiled-coil containing protein 2)
- GNA11 (G protein subunit alpha 11)
- LIPM (lipase family member M)
- DSP (desmoplakin)
- GRID1 (glutamate ionotropic receptor delta type subunit 1)
- CGNL1 (cingulin like 1)
- FRMD4B (FERM domain containing 4B)
- TM4SF1 (transmembrane 4 L six family member 1)
- MXRA8 (matrix remodeling associated 8)
- ITGA6 (integrin subunit alpha 6)
- SAT1 (spermidine/spermine N1-acetyltransferase 1)
- NELL1 (neural EGFL like 1)
- TTPAL (alpha tocopherol transfer protein like)
- PERP (p53 apoptosis effector related to PMP22)
- SPAG4 (sperm associated antigen 4)
- UPP1 (uridine phosphorylase 1)
- CACNB2 (calcium voltage-gated channel auxiliary subunit beta 2)
- KANK1 (KN motif and ankyrin repeat domains 1)
- KRT5 (keratin 5)
- TGFBR1 (transforming growth factor beta receptor 1)
- BARX2 (BARX homeobox 2)
- ANKH (ANKH inorganic pyrophosphate transport regulator)
- C1orf74 (chromosome 1 open reading frame 74)
- GLTP (glycolipid transfer protein)
- CSTB (cystatin B)
- ADAMTSL4 (ADAMTS like 4)
- DSTN (destrin, actin depolymerizing factor)
- CENPP (centromere protein P)
- SCD (stearoyl-CoA desaturase)
- PARD6G (par-6 family cell polarity regulator gamma)
- DUOXA2 (dual oxidase maturation factor 2)
- PCSK7 (proprotein convertase subtilisin/kexin type 7)
- CCDC85B (coiled-coil domain containing 85B)
- BICD2 (BICD cargo adaptor 2)
- DHDDS (dehydrodolichyl diphosphate synthase subunit)
- FUS (FUS DNA/RNA binding protein)
- SLC7A8 (solute carrier family 7 member 8)
